Set: CPC006 OV7 6H-menadione-10.0
Species: Homo sapiens
Database: Enrichr library LINCS L1000 Chem Pert
Set type: genes differentially expressed after treatment with a drug or compound
Resource: https://clue.io/

Up-regulated or higher (75):
- RREB1 (ras responsive element binding protein 1)
- LYST (lysosomal trafficking regulator)
- CLPTM1 (CLPTM1 regulator of GABA type A receptor forward trafficking)
- CARMIL1 (capping protein regulator and myosin 1 linker 1)
- GNAI3 (G protein subunit alpha i3)
- FAIM (Fas apoptotic inhibitory molecule)
- KIRREL1 (kirre like nephrin family adhesion molecule 1)
- C11orf71 (chromosome 11 open reading frame 71)
- BAG3 (BAG cochaperone 3)
- CEP85 (centrosomal protein 85)
- UTP14A (UTP14A small subunit processome component)
- AQP1 (aquaporin 1 (Colton blood group))
- ATP2B1 (ATPase plasma membrane Ca2+ transporting 1)
- SIRT3 (sirtuin 3)
- ASCC3 (activating signal cointegrator 1 complex subunit 3)
- CACNA1I (calcium voltage-gated channel subunit alpha1 I)
- DNAL4 (dynein axonemal light chain 4)
- EAF2 (ELL associated factor 2)
- HAVCR1 (hepatitis A virus cellular receptor 1)
- CALU (calumenin)
- KIF5C (kinesin family member 5C)
- APOE (apolipoprotein E)
- UBQLN2 (ubiquilin 2)
- ZC3H7B (zinc finger CCCH-type containing 7B)
- FLJ42627 (uncharacterized LOC645644)
- ATP11A (ATPase phospholipid transporting 11A)
- NPR2 (natriuretic peptide receptor 2)
- SUB1 (SUB1 regulator of transcription)
- DDX52 (DExD-box helicase 52)
- ATP1A1 (ATPase Na+/K+ transporting subunit alpha 1)
- KIF18B (kinesin family member 18B)
- HSP90B1 (heat shock protein 90 beta family member 1)
- MYOZ2 (myozenin 2)
- DTNA (dystrobrevin alpha)
- ERBB3 (erb-b2 receptor tyrosine kinase 3)
- ADAMTS7 (ADAM metallopeptidase with thrombospondin type 1 motif 7)
- ALDH3A1 (aldehyde dehydrogenase 3 family member A1)
- TCP10L3 (t-complex 10 like 3 (pseudogene))
- BCLAF1 (BCL2 associated transcription factor 1)
- RETREG2 (reticulophagy regulator family member 2)
- CASP1 (caspase 1)
- DHRS12 (dehydrogenase/reductase 12)
- ARL6IP1 (ARL6 interacting reticulophagy regulator 1)
- ARHGAP33 (Rho GTPase activating protein 33)
- CCDC59 (coiled-coil domain containing 59)
- ADGRE5 (adhesion G protein-coupled receptor E5)
- SMYD3 (SET and MYND domain containing 3)
- DICER1 (dicer 1, ribonuclease III)
- ANKRD2 (ankyrin repeat domain 2)
- ATP9A (ATPase phospholipid transporting 9A)
- OR7C1 (olfactory receptor family 7 subfamily C member 1)
- NABP1 (nucleic acid binding protein 1)
- HTT (huntingtin)
- HOXD11 (homeobox D11)
- LLPH (LLP homolog, long-term synaptic facilitation factor)
- TIPARP (TCDD inducible poly(ADP-ribose) polymerase)
- EIF4EBP1 (eukaryotic translation initiation factor 4E binding protein 1)
- CLDN7 (claudin 7)
- EIF1AX (eukaryotic translation initiation factor 1A X-linked)
- CNOT6 (CCR4-NOT transcription complex subunit 6)
- NOS3 (nitric oxide synthase 3)
- CHD8 (chromodomain helicase DNA binding protein 8)
- SMNDC1 (survival motor neuron domain containing 1)
- FAM149B1 (family with sequence similarity 149 member B1)
- PRCP (prolylcarboxypeptidase)
- ARHGAP35 (Rho GTPase activating protein 35)
- PTK2B (protein tyrosine kinase 2 beta)
- CCND1 (cyclin D1)
- GABRB3 (gamma-aminobutyric acid type A receptor subunit beta3)
- NOLC1 (nucleolar and coiled-body phosphoprotein 1)
- BATF (basic leucine zipper ATF-like transcription factor)
- GLUL (glutamate-ammonia ligase)
- CD44 (CD44 molecule (IN blood group))
- HNF4G (hepatocyte nuclear factor 4 gamma)
- EN1 (engrailed homeobox 1)

Down-regulated or lower (45):
AAK1 ADA ADAM28 AICDA AKAP13 AMIGO2 ANKRD12 AOAH APOC4 ASGR2 BAD BCL2L1 BMAL1 BMP7 BRCA2 C6orf62 CASKIN2 CD81 CENPN CLN3 COPS8 CXCL2 DAB1 DNAH17 DNTTIP2
EBAG9 EP300 FBLN2 FERMT2 FOXD2 FPGS FTSJ1 ID4 IDH2 KRT31 LMF2 NGRN OGT PPP2R5A RAB21 RAB27A RADX RUVBL1 STX1A UBR7
